Organism: Homo sapiens
Source: Enrichr library RNAseq Automatic GEO Signatures Human
Set type: genes differentially expressed between conditions of a GEO RNA-seq study

Up-regulated or higher (250):
ABCC10, AC156455.2, ACP2, ACP3, ACSL5, ADCYAP1R1, ALOXE3, ALPK1, AP000769.1, APOL1, APOL6, ARHGAP15, ARHGAP9, ARID5B, ARSA, ASPNAT, ATP2A2, ATP2B1, ATXN7L2, B4GALT1, BAMBI, BCAS1, BTBD19, BTN2A1, C1orf226,
C1QTNF6, C1QTNF9, C1QTNF9B, C1S, C3, C5AR1, C6orf132, CACNA1H, CACNA2D1, CADM1, CALHM5, CALU, CATSPERH, CCDC38, CCRL2, CEMIP2, CENATAC, CEP135, CHAC1, CHST2, CLCN7, CLSTN3, CLTCL1, CLU, COL20A1,
CPN2, CRISPLD1, CTD-3088G3.8, CTNS, CTSB, CTSL, CYB5R1, CYP1A2, CYP20A1, DACT3, DCHS1, DGAT2, DMAP1, DRC12, DRP2, DUSP28, EMP2, ENTPD5, EPHB3, ERFE, ERMAP, FAM86B1, FBXL22, FER1L6, FUT1,
GALNT4, GANAB, GBA1, GDPD5, GGT1, GLG1, GRINA, GRN, GVQW1, HAP1, HCAR1, HLA-A, ICAM1, ICAM4, IGFN1, IGSF3, IL17RA, IL20RB, IL4I1, IL7R, INMT, ISLR2, ITM2B, KCNJ5, KCNK5,
KDELR1, KDR, KIAA1755, KIF28P, KIRREL1, KRABD2, LAMA1, LAMB1, LAMB2, LAMC1, LAMC2, LCAT, LEMD3, LGMN, LHFPL5, LRIF1, LRP1, LRRC8C, LTB, LTBR, MAGED4B, MAN1A1, MCOLN3, MIR9-1HG, MMP13,
MMP19, MMP2, MMP25, MMP9, MR1, MYO15A, MYORG, NAGLU, NBPF8, NCSTN, NDRG4, NECAB2, NES, NOS3, NOTCH2, NPIPB3, NPIPB5, NPL, NPR2, NRP1, NRROS, NUPR1, NYNRIN, ORMDL2, OS9,
P2RX4, PAN2, PBX1, PCDH1, PCDH9, PDE2A, PGF, PGGHG, PHF11, PLA2G15, PLBD2, PLEKHA6, PLOD2, PLPPR3, POMT2, PON2, PPP1R15B, PSEN1, PSORS1C1, PTGFRN, RASGRF1, RASL10B, RBM12B, REEP4, RHBDF1,
RNF24, ROBO4, RP11-386I23.1, RP11-505K9.4, RPLP0P2, SAMD14, SEC61A1, SELPLG, SERPINA1, SEZ6L2, SFT2D2, SLAMF8, SLC12A8, SLC16A13, SLC22A15, SLC25A35, SLC29A3, SLC2A10, SLC2A11, SLC30A3, SLC33A1, SLC35A2, SLC35D1, SLC35E3, SLC38A7,
SLC3A2, SLC41A1, SLC45A3, SLC46A1, SLC5A2, SLC61A1, SLC6A9, SLC8B1, SMPD1, SPG7, SPN, SPPL2A, STING1, STYK1, SUN2, SYT7, SYTL2, SYVN1, TBKBP1, TCTN2, TGM2, THBS1, TK2, TMBIM4, TMEM131L,
TMEM150A, TMEM165, TMEM198B, TMEM212, TMEM216, TMEM39A, TMEM43, TMEM63C, TMEM9, TMEM91, TMPRSS9, TNFRSF9, TNFSF13, TPP1, TSPAN31, TSPYL2, TVP23C, TYW1, U82695.9, VANGL1, VASN, VWA1, VWF, ZDHHC5, ZNF697

Down-regulated or lower (250):
ADISSP ADK AK2 AK3 AKR7A2 ALYREF ANAPC15 AP3M1 APEH APIP ARB2A ARL2 ATOX1 ATP5MC1 ATP5MF ATP5MG ATP5MK ATP5PD ATP5PF ATP5PO BAD BCCIP BOLA2B BOLA3 BRI3BP
BUB3 CAMK2N1 CBR3 CCT4 CDC42 CDC45 CDCA7L CHAF1B CHN1 CHPT1 CIB1 CISD1 CLPP CNOT6 CNRIP1 COQ3 COX16 COX7A2L CTD-2116N17.1 CTNNA1 CWC27 DCAF13 DCAF7 DCXR DDHD2
DDX46 DIABLO DNPH1 DSCC1 DTD1 DUT EBF3 EDF1 EEF1A1 EEF1AKMT2 EIF3E EIF3H EPB41 EPB41L3 ETF1 ETFA ETFDH EVA1C EXOSC1 FAM111B FARSB FBL FBXL17 FBXO45 FBXW11
FHOD3 FKBP3 FYTTD1 GLRX3 GLUD1 GMDS GOLGA7 GON7 GPD1L GPN3 GRB2 GSR GTF2E2 HADH HAT1 HAUS1 HAUS2 HDDC3 HINT1 HMGN3 HSD17B4 IFFO2 ISOC1 JADE3 JMJD6
KXD1 KYAT1 LAP3 LMNB1 LSM10 MAPK9 MAPKAP1 MARCHF5 MCM3 MCM4 MCMBP MCUB METTL5 MFF MICOS10 MIEN1 MPC1 MRPL12 MRPL13 MRPL17 MRPL18 MRPL24 MRPL41 MRPL58 MRPS15
MSI2 MVB12A NAA50 NAP1L1 NDUFS8 NF2 NME4 NPM3 NUDC OLA1 PAIP2 PBK PCGF5 PCLAF PCNA PCYT2 PDCD2 PDHA1 PGAM1 PIN4 PLEKHJ1 PLPBP PM20D2 POLR3G PPA1
PPME1 PPP6C PRC1 PRKAR1A PRPS1 PSMA1 PSMB1 PSMB2 PXMP2 PYURF RAB8A RAC3 RACK1 RARB RARS1 RBBP4 RBIS RCC1 RFC2 RHOG RNF157 RP11-343C2.11 RPA2 RPL11 RPL14
RPL17 RPL30 RPL31 RPL34 RPL35 RPL37A RPL38 RPL39 RPL39L RPL7 RPLP2 RPRD1A RPS11 RPS15 RPS17 RPS20 RRAGD RRM1 RWDD1 SAPCD2 SEM1 SETD3 SF3B5 SKA2 SMARCD2
SMN1 SNRPA1 SNX12 SPC25 STK3 STMN1 STMN3 STRA13 STRBP STX10 SUCLG1 SUMO2 SVIP SYF2 TACO1 TALDO1 TATDN1 TBC1D16 TBCA TCF24 TCP1 THOC7 TIMM13 TIMM23 TLK2
TMA7 TOM1L1 TPD52 TRIM35 TRIM37 TYMS UBA52 UBAC1 UBC UBL5 UBR7 UCK1 UNG UQCRB UQCRH UTP23 VBP1 VCF1 VDAC1 VPS26C WDR45B WDR76 XTBD1 ZNF367 ZNF823

Gene list: Profiling Cybrids 14487T Mutation GSE131739 1
Study: GSE131739
